Set: BRD-A34205397_-666_MCF7_24.0_h_10.0_um
Species: Homo sapiens
Database: Harmonizome dataset LINCS L1000 CMAP Signatures of Differentially Expressed Genes for Small Molecules
Set type: small molecule perturbation
Association: gene-small molecule associations by differential expression of gene following small molecule perturbation
Measurement: gene expression by L1000 assay

Increased expression (210):
TES, GOLPH3L, HBP1, SRGN, SSR2, JUNB, 1060P11.3, BHLHE40, TUBB2B, CD163, NAMPT, MXI1, FXYD5, TMEM39A, GOLGB1, CKAP4, DDIT4, CDK7, IFRD1, HES1, MAP1B, GSDME, RELB, RND3, ASS1,
LAMB3, HSPA13, SFRP1, NUCB2, SERP1, ARF4, ABHD4, JMJD6, GTPBP2, GADD45B, SLC3A2, DDR1, WDR45, ABCC3, SLC30A1, TNFRSF10B, GLRX, H1-0, TGIF1, EIF2AK3, WIPI1, FTH1, FNDC3B, GFPT1, SEC24A,
SYNGR3, TNIP1, FOSB, KCTD5, ATF4, RNF19B, SEC24D, HSP90B1, ZNF91, FOSL1, ELANE, CREB3L2, ARHGEF2, HYOU1, EPAS1, ZFP36, KDM3A, CST1, TMEM45A, ADM, FOXO3, GADD45A, SERPINE2, IER3, STX1A,
MAFF, BHLHE41, CAPN2, BTG1, DUSP6, PNRC1, SMOX, CBLB, UPP1, SDC4, CYP51A1, TRIB3, ETS2, GRB10, MS4A3, EDEM1, PERP, SLC7A7, SEC31A, PLPP2, TBL2, TGFA, PLPP3, RABAC1, YPEL5,
MYC, SLC7A11, CALU, SQLE, FAM117A, PTX3, BNIP3L, NEU1, NIBAN1, JUN, SLC2A6, EGFR, CCL20, SOD2, TRIM2, MANF, EREG, AREG, HBD, ME1, EFNA1, HMOX1, VEGFA, ASNS, DNAJB9,
SMAD3, GALNT7, DUSP5, EPHX1, HMGCR, HERPUD1, COPA, DUSP4, NFKBIA, S100P, TRIM16, CDKN1A, MICAL2, DHCR7, FADS1, CCNB1IP1, TSKU, NUPR1, TNFRSF21, CHAC1, OSMR, CD55, KLF6, OSER1, MAP1LC3B,
SLPI, PGD, PHLDA2, STC2, HBEGF, ATF3, KDM5B, MYDGF, IDS, RIT1, DDIT3, IER5, CLC, ISG20, NFIL3, PELO, IER2, SEL1L3, CDK5RAP3, SAT1, CTSL, RIOK3, MKNK2, NNMT, INSIG1,
H2BC21, PRG2, SFN, LDLR, LAMC2, CXCL8, MID1IP1, CCNL1, HSPA6, EGR1, LIF, TNFRSF12A, PLAUR, OPTN, TXNRD1, PLAU, PPP1R15A, TNFAIP2, DUSP1, RGCC, PMAIP1, SCD, CARS1, LARP6, ATP2B1,
PIK3R3, ICAM1, EIF1, SLC2A3, FKBP11, SLC33A1, TNFAIP3, PRSS8, WARS1, RAP1GAP

Decreased expression (145):
- ABCD3 (ATP binding cassette subfamily D member 3)
- ADH1B (alcohol dehydrogenase 1B (class I), beta polypeptide)
- ADH5 (alcohol dehydrogenase 5 (class III), chi polypeptide)
- ADI1 (acireductone dioxygenase 1)
- ADIRF (adipogenesis regulatory factor)
- ALDH5A1 (aldehyde dehydrogenase 5 family member A1)
- ASF1B (anti-silencing function 1B histone chaperone)
- ATAD2 (ATPase family AAA domain containing 2)
- ATP6V0E2 (ATPase H+ transporting V0 subunit e2)
- B3GNT1
- BAD (BCL2 associated agonist of cell death)
- BAG3 (BAG cochaperone 3)
- BIRC5 (baculoviral IAP repeat containing 5)
- BUB1 (BUB1 mitotic checkpoint serine/threonine kinase)
- C14orf132 (chromosome 14 open reading frame 132)
- CACYBP (calcyclin binding protein)
- CCNA2 (cyclin A2)
- CCNB2 (cyclin B2)
- CCND1 (cyclin D1)
- CCNF (cyclin F)
- CDC25A (cell division cycle 25A)
- CDC45 (cell division cycle 45)
- CDCA4 (cell division cycle associated 4)
- CDK1 (cyclin dependent kinase 1)
- CDK2 (cyclin dependent kinase 2)
- CENPA (centromere protein A)
- CENPU (centromere protein U)
- CEP55 (centrosomal protein 55)
- CHEK1 (checkpoint kinase 1)
- CHPT1 (choline phosphotransferase 1)
- CRYZ (crystallin zeta)
- CSE1L (chromosome segregation 1 like)
- DCK (deoxycytidine kinase)
- DCPH1 (damage control phosphatase 1)
- DCXR (dicarbonyl and L-xylulose reductase)
- DDX17 (DEAD-box helicase 17)
- DHFR (dihydrofolate reductase)
- DLGAP5 (DLG associated protein 5)
- DMD (dystrophin)
- DSCC1 (DNA replication and sister chromatid cohesion 1)
- DTL (denticleless E3 ubiquitin protein ligase adapter)
- DUT (deoxyuridine triphosphatase)
- ECHS1 (enoyl-CoA hydratase, short chain 1)
- EFCAB11 (EF-hand calcium binding domain 11)
- EFEMP1 (EGF-like fibulin extracellular matrix protein 1)
- EMP2 (epithelial membrane protein 2)
- ESPL1 (extra spindle pole bodies like 1, separase)
- FAM234B (family with sequence similarity 234 member B)
- FANCI (FA complementation group I)
- FEN1 (flap structure-specific endonuclease 1)
- FGFR3 (fibroblast growth factor receptor 3)
- GINS1 (GINS complex subunit 1)
- GINS2 (GINS complex subunit 2)
- H2AX (H2A.X variant histone)
- H4C3 (H4 clustered histone 3)
- HACD3 (3-hydroxyacyl-CoA dehydratase 3)
- HEBP1 (heme binding protein 1)
- HELLS (helicase, lymphoid specific)
- HLF (HLF transcription factor, PAR bZIP family member)
- HMGN3 (high mobility group nucleosomal binding domain 3)
- HOXC6 (homeobox C6)
- HSPB8 (heat shock protein family B (small) member 8)
- ICMT (isoprenylcysteine carboxyl methyltransferase)
- IGFBP5 (insulin like growth factor binding protein 5)
- IGFBP7 (insulin like growth factor binding protein 7)
- ISOC1 (isochorismatase domain containing 1)
- ITGB1BP1 (integrin subunit beta 1 binding protein 1)
- ITM2A (integral membrane protein 2A)
- KIF11 (kinesin family member 11)
- LAGE3 (L antigen family member 3)
- LIG1 (DNA ligase 1)
- LMNB1 (lamin B1)
- MAD2L1 (mitotic arrest deficient 2 like 1)
- MCAM (melanoma cell adhesion molecule)
- MCM10 (minichromosome maintenance 10 replication initiation factor)
- MCM2 (minichromosome maintenance complex component 2)
- MCM3 (minichromosome maintenance complex component 3)
- MCM4 (minichromosome maintenance complex component 4)
- MCM5 (minichromosome maintenance complex component 5)
- MCM6 (minichromosome maintenance complex component 6)
- MELK (maternal embryonic leucine zipper kinase)
- MKI67 (marker of proliferation Ki-67)
- MRPL16 (mitochondrial ribosomal protein L16)
- MSMB (microseminoprotein beta)
- MXRA5 (matrix remodeling associated 5)
- MYBL1 (MYB proto-oncogene like 1)
- MYBL2 (MYB proto-oncogene like 2)
- MYCBP (MYC binding protein)
- NAE1 (NEDD8 activating enzyme E1 subunit 1)
- NAT1 (N-acetyltransferase 1)
- NCAPD3 (non-SMC condensin II complex subunit D3)
- NCAPG (non-SMC condensin I complex subunit G)
- NCAPH (non-SMC condensin I complex subunit H)
- NFIB (nuclear factor I B)
- NHERF1 (NHERF family PDZ scaffold protein 1)
- NME4 (NME/NM23 nucleoside diphosphate kinase 4)
- NR2F2 (nuclear receptor subfamily 2 group F member 2)
- OIP5 (Opa interacting protein 5)
- OLFM1 (olfactomedin 1)
- PBK (PDZ binding kinase)
- PCLAF (PCNA clamp associated factor)
- PCNA (proliferating cell nuclear antigen)
- PLK1 (polo like kinase 1)
- POLA2 (DNA polymerase alpha 2, accessory subunit)
- POLE2 (DNA polymerase epsilon 2, accessory subunit)
- POLR3K (RNA polymerase III subunit K)
- PRC1 (protein regulator of cytokinesis 1)
- PRIM1 (DNA primase subunit 1)
- PSRC1 (proline and serine rich coiled-coil 1)
- PTGDS (prostaglandin D2 synthase)
- PTGER4 (prostaglandin E receptor 4)
- QDPR (quinoid dihydropteridine reductase)
- RAD51 (RAD51 recombinase)
- RAD51AP1 (RAD51 associated protein 1)
- RAD54B (RAD54 homolog B)
- RFC3 (replication factor C subunit 3)
- RFC5 (replication factor C subunit 5)
- RIDA (reactive intermediate imine deaminase A)
- RRM1 (ribonucleotide reductase catalytic subunit M1)
- RRM2 (ribonucleotide reductase regulatory subunit M2)
- SFPQ (splicing factor proline and glutamine rich)
- SKP2 (S-phase kinase associated protein 2)
- SMC2 (structural maintenance of chromosomes 2)
- SNRNP25 (small nuclear ribonucleoprotein U11/U12 subunit 25)
- SNRPD1 (small nuclear ribonucleoprotein D1 polypeptide)
- SORD (sorbitol dehydrogenase)
- SPC25 (SPC25 component of NDC80 kinetochore complex)
- SPR (sepiapterin reductase)
- STMN1 (stathmin 1)
- STRA13
- SUV39H1 (SUV39H1 histone lysine methyltransferase)
- TFAM (transcription factor A, mitochondrial)
- TFDP1 (transcription factor Dp-1)
- TMEM106C (transmembrane protein 106C)
- TMEM14A (transmembrane protein 14A)
- TMPO (thymopoietin)
- TOP2A (DNA topoisomerase II alpha)
- TRIP13 (thyroid hormone receptor interactor 13)
- TSPAN13 (tetraspanin 13)
- TSPYL5 (TSPY like 5)
- TYMS (thymidylate synthetase)
- UNG (uracil DNA glycosylase)
- VRK1 (VRK serine/threonine kinase 1)
- YWHAB (tyrosine 3-monooxygenase/tryptophan 5-monooxygenase activation protein beta)
- ZWINT (ZW10 interacting kinetochore protein)
